Organism: Mus musculus
Source: Enrichr library Microbe Perturbations from GEO
Set type: genes differentially expressed after infection
Resource: http://www.ncbi.nlm.nih.gov/geo/

Up-regulated or higher (372):
Cfap68 1110059E24Rik Zfas1 Arln Stmp1 Atp5mj A530040E14Rik AB124611 Abhd17b Actg1 Ahnak Akt3 Aldh2 Alox12 Alox5ap Angpt1 Anxa2 Apobec3 Arhgap10 Arhgap18 Arhgef12 Arpc1b Arpc3 Asprv1 Atox1
Atp5f1e Atp5if1 Atp6v1f AW112010 Bank1 BC005685 BC094916 Bcap31 Bcl2a1a Bcl2a1d Bhlhe41 Bola2 Bst2 Btg1 Sp140l2 C5ar1 Cald1 Calm3 Capg Capzb Casp4 Cavin2 Ccdc28b Ccl3 Ccl5
Ccnd2 Ccr5 Cd180 Cd226 Cd300lf Cd37 Cd38 Cd44 Cd52 Cd68 Cd84 Cd9 Ceacam1 Cfb Chmp2a Ckb Clec1b Clec4d Clic4 Clu Cnn2 Coa5 Cox17 Cox5a Cox6b1
Creg1 Crip1 Csf2rb Csf3r Csprs Cst3 Ctla2a Ctla2b Ctsd Ctss Ctsz Cxcl2 Cxcr2 Dap Dazap2 Dbi Ddx60 Dnajc8 Dstn Dusp1 Dynlt1a Ecm1 Eif2ak2 Eif3i Emp3
Eno1 Erlec1 Esd Etfb F5 Fabp7 Fam111a Fam177a Fau Fcer1g Fcgr4 Fcrl5 Fgl2 Fhl1 Fis1 Fkbp2 Fos Ftl1 G530012D18Rik Gabarapl1 Gatad1 Gbp11 Gbp2 Gbp2b Gbp3
Gbp7 Gimap7 Glrx3 Gm10653 Gm10684 Gm5177 Gm5424 Cstdc4 Rpl32l Gm6682 Gm7609 Gvin-ps3 Gnai2 Gnas Gng11 Lilrb4b Gp5 Gp9 Gpx4 Grina Grn Gvin1 Gzma Gzmb H1f2
H2-DMa H2-Eb1 H2-Q6 H2-T24 H2bc4 Hcls1 Hdc Herc6 Hint1 Hp I830077J02Rik Ier3 Ifi27l2a Ifi30 Ifit1 Ifit2 Ifit3 Ifitm1 Ifitm2 Ifitm3 Igkv1-117 Il1b Il1r2 IL1F9 Impdh2
Irf7 Irgm2 Itga2b Itga6 Itgam Itgb1 Itgb3 Kif2a Krtcap2 Lamp2 Lcn2 Lgals1 Lgals3bp Lgalsl Lifr Lilra6 Lilrb4a Lims1 Litaf Lmnb1 LOC100038947 LOC433053 Lrg1 Lsm12 Lsp1
Ly6c1 Ly6a Ly86 Lyn Malsu1 Mcl1 Mif Mir682 Mir692-1 Mmp8 Mmp9 Ifi211 Mpeg1 G6B Mrpl52 Mrps12 Mrps21 Mrps33 Ms4a1 Msrb1 Mtpn Mxi1 Myadm Myc Myl12b
Myl6 Myl9 Nap1l1 Ndufa2 Ndufb7 Ndufs5 Nfil3 Ngp Nme1 Nme2 Nmi Nptn Nrgn Nrp Nucks1 Oas1a Oas2 Oasl2 Odc1 P2ry12 Parvb Pcbd2 Pcmt1 Pde7b Pdlim1
Pf4 Phf11a Phf11d Plac8 Plaur Plbd1 Pld4 Plek Plekho2 Plp2 Plscr1 Pole3 Pomp Ppbp Ppp1r2-ps3 Prkar2b Psenen Psmb10 Psmb8 Psmb9 Psmd14 Psme2 Ptgr1 Ptgs2 Ptpn12
Ptprj Pttg1ip Ifi209 Rab7 Rab8a Rasa3 Rassf4 Rbm3 Rbx1 Retnlg Rgs1 Rgs18 Rigi Snord3a Snord3b4 Rp2 Rpl13 Rpl14 Rpl36 Rpl37 Rplp1 Rps12 Rps2 Rps20 Rps29
Rps5 Rpsa Rsu1 Rtcb Rtn4ip1 Rtp4 S100a1 S100a10 S100a11 S100a4 S100a6 S100a8 S100a9 Saa3 Samhd1 Scarna17 Sdcbp Sec11c Selplg Septin11 Septin9 Sh3bgrl2 Sh3bgrl3 Skap2 Slc2a1
Slfn1 Slfn2 Slfn4 Slpi Smdt1 Snap23 Snapc5 Snord49b Snord57 Snrnp25 Sp140 Srgn Srp54c Stat1 Stx8 Sympk Tagln2 Taldo1 Tap1 Tgtp1 Thbs1 Tmbim4 Tmem123 Tpm2 Tpm4
Trem1 Treml1 Trib1 Trim30a Trim30b Trim30d Tsc22d1 Tuba1c Tubb1 Txn1 Txndc17 Tyrobp Uchl3 Vamp8 Vim Wfdc17 Wfdc21 Xcl1 Ywhah Zbp1 Zmat2 Zyx

Down-regulated or lower (228):
1700001K23Rik, 2610005L07Rik, Mm2pr, A130014H13Rik, Aftph, Ahsp, AI503316, AI504432, Akap8, Alas2, Anp32a, Anp32b, Anp32e, Aqp11, Arhgdib, Arid1a, Arl6ip1, Arpp21, Atf7ip, Atp1b1, Atp5mc3, Atrx, AY036118, Iftap, Bclaf1,
Bex3, Bnip3l, Bpgm, Bptf, Brwd1, Caprin1, Cbl, Ccr9, Cd24a, Cd27, Cd28, Cd3d, Cd3e, Cd3g, Cd8a, Cd8b1, Chd2, Chd3, Chtop, Ciart, Clk1, Clk3, Clk4, Cnot1, Cnot6l,
Cpeb4, Creb1, Cul3, Cxcl13, D130062J21Rik, D230041D01Rik, Dcaf12, Dctn5, Ddx17, Ddx5, Ddx6, Dgka, Dgkz, Dnai4, Dnaja1, Dntt, Dpf2, Dusp10, Dynlrb1, Eif4a2, Eif5, Endou, Epb41, Epc1, Ets1,
Fam220a, Fn1, Fubp1, Fyb1, Gatad2b, Gbp8, Glcci1, Cox7c-ps1, Gm10825, Atp6-ps, H3f5, Ubb-ps, Supt4b, Gm6793, Grap2, H2az1, H2bc6, Hba-a1, Hbb-b1, Hbb-bt, Hnrnpa2b1, Hnrnpa3, Hnrnpf, Hnrnph1, Hnrnph3,
Hnrnpu, Hnrnpul2, Hsp90ab1, Hspa8, Ift80, Ikzf1, Il6st, Itk, Itm2a, Itpr2, Iws1, Klhl24, Klhl6, Kmt2a, Kmt5b, Laptm5, Lat, Lbh, Lbr, Lck, Lef1, Lrch3, Luc7l3, Macf1, Malat1,
Med13, Mier1, Mir207, Mir703, Mns1, mt-Co2, Mtf2, Myb, Ncoa4, Nfatc3, Nipbl, Nktr, Nsg2, Nxf1, Oaz1-ps, Ogt, Orm2, Oser1, Pabpc1, Pabpn1, Pan3, Pdcd4, Pds5a, Peli1, Phf3,
Phxr4, Pip4k2a, Ppp1cb, Prdx2, Prkch, Prpf4b, Prrc2c, Prxl2a, Psme3, Ptprc, Pum2, RAB1, Rad21, Rag1, Rag2, Rasa1, Rbm39, Rbm5, Rhoh, Rnase6, Rock1, Rorc, Rps17, Rras2, Satb1,
Sesn1, Sf1, Sf3b1, Sfpq, Sh3kbp1, Slc25a37, Slc38a2, Slc9a9, Smad2, Smarce1, Smc4, Snca, Snora23, Snora30, Snora3, Snora5c, Snora75, Snora7a, Snord14e, Snord95, Snrnp70, Snrpf, Spop, Srsf3, Srsf5,
Ssbp1, Strbp, Supt20, Tcf7, Tent5c, Tex261, Tfrc, Themis, Thy1, Tmem258, Tnrc6a, Top2b, Tox, Tpt1, Tra2b, Trat1, Trav12-2, Trp53inp1, Txlng, Ube2d2a, Ube2d3, Uspl1, Vezf1, Wnk1, Xlr4c,
Ythdc1, Zfp207, Znrf1

Gene list: Influenza A_mouse_blood, 5 days post-infection_GSE57384_microbe:303
Study: GSE57384
